Organism: Homo sapiens
Source: Harmonizome dataset Tahoe Therapeutics Tahoe 100M Perturbation Atlas
Set type: drug perturbation
Association: gene-drug perturbation associations by differential expression of gene following drug perturbation
Measurement: gene expression by RNA-seq

Increased expression (100):
PDE10A, TRIO, COL6A3, FNDC3B, SOD2, GBE1, NAV2, KCNMA1, DST, GLIS3, HIVEP2, CD44, SDK1, AGAP1, FRMD4A, IGFBP3, ZNF292, CADM1, CDH13, NHS, MYH9, FRMPD4, AHNAK, KYNU, IGFN1,
TANC2, IGF2R, IQCJ-SCHIP1, NAMPT, BACE2, ASPH, ATP2B1, ESYT2, SPTBN1, PCBP3, GRIN2A, TNS3, MMP12, TENT5A, EFNA5, OGA, NAV1, ZMYND8, AFF3, PHF10, ELL2, USP9X, UBE2E2, EGFR, USP47,
MYOF, LRRFIP1, RBMS3, COL5A1, LPP, ZBTB38, BNIP3, MLPH, ABCA1, PLIN2, SMYD3, JMJD1C, EXT1, CCBE1, ITGA2, MKI67, BNC2, PITPNC1, TMEM132D, PTPRK, ZCCHC7, FMNL2, HDAC9, HSP90B1, RB1CC1,
PRELID2, RBFOX1, MXI1, CERT1, CKAP5, ATP13A3, CD109, FOXO3, PARP14, SPOCK1, IMMP2L, SPSB1, CEP250, UTRN, KAZN, DYNC1H1, MACF1, FAM20C, ABI3BP, NR3C1, ANO6, RAD51B, MAGI2, ADAM12, DIAPH2

Decreased expression (100):
- GAPDH (glyceraldehyde-3-phosphate dehydrogenase)
- SPARC (secreted protein acidic and cysteine rich)
- FN1 (fibronectin 1)
- HSP90AB1 (heat shock protein 90 alpha family class B member 1)
- PABPC1 (poly(A) binding protein cytoplasmic 1)
- FTL (ferritin light chain)
- RPS6 (ribosomal protein S6)
- BICC1 (BicC family RNA binding protein 1)
- SERPINE1 (serpin family E member 1)
- RPL23 (ribosomal protein L23)
- MARCKS (myristoylated alanine rich protein kinase C substrate)
- VCL (vinculin)
- TMSB10 (thymosin beta 10)
- RPS4X (ribosomal protein S4 X-linked)
- EEF2 (eukaryotic translation elongation factor 2)
- RPLP0 (ribosomal protein lateral stalk subunit P0)
- RPS24 (ribosomal protein S24)
- RACK1 (receptor for activated C kinase 1)
- RBPJ (recombination signal binding protein for immunoglobulin kappa J region)
- EEF1G (eukaryotic translation elongation factor 1 gamma)
- RPS3 (ribosomal protein S3)
- POTEF (POTE ankyrin domain family member F)
- DSTN (destrin, actin depolymerizing factor)
- EDIL3 (EGF like and discoidin domains 3)
- RPL32 (ribosomal protein L32)
- TPT1 (tumor protein, translationally-controlled 1)
- THBS1 (thrombospondin 1)
- RPS19 (ribosomal protein S19)
- FLNB (filamin B)
- SLC38A2 (solute carrier family 38 member 2)
- RPS8 (ribosomal protein S8)
- ACTG1 (actin gamma 1)
- EIF1 (eukaryotic translation initiation factor 1)
- WAC (WW domain containing adaptor with coiled-coil)
- NABP1 (nucleic acid binding protein 1)
- LOC112694756 (uncharaterized LOC112694756)
- MT2A (metallothionein 2A)
- B2M (beta-2-microglobulin)
- HMGA1 (high mobility group AT-hook 1)
- RPS12 (ribosomal protein S12)
- RPS23 (ribosomal protein S23)
- RPLP1 (ribosomal protein lateral stalk subunit P1)
- SLC25A5 (solute carrier family 25 member 5)
- SCD (stearoyl-CoA desaturase)
- RPL35A (ribosomal protein L35a)
- RPL27A (ribosomal protein L27a)
- PALLD (palladin, cytoskeletal associated protein)
- S100A9 (S100 calcium binding protein A9)
- PCBP2 (poly(rC) binding protein 2)
- RPS5 (ribosomal protein S5)
- YBX1 (Y-box binding protein 1)
- ASTN2 (astrotactin 2)
- NAP1L1 (nucleosome assembly protein 1 like 1)
- RPL8 (ribosomal protein L8)
- RPL36A (ribosomal protein L36a)
- RPS13 (ribosomal protein S13)
- RPL37A (ribosomal protein L37a)
- EZR (ezrin)
- HSPD1 (heat shock protein family D (Hsp60) member 1)
- RPS21 (ribosomal protein S21)
- RPL19 (ribosomal protein L19)
- RPS27A (ribosomal protein S27a)
- FLNA (filamin A)
- KMT2E (lysine methyltransferase 2E (inactive))
- HNRNPA1 (heterogeneous nuclear ribonucleoprotein A1)
- ANXA2 (annexin A2)
- CSDE1 (cold shock domain containing E1)
- PNRC1 (proline rich nuclear receptor coactivator 1)
- GPRC5A (G protein-coupled receptor class C group 5 member A)
- RPL11 (ribosomal protein L11)
- CTSD (cathepsin D)
- RPS10 (ribosomal protein S10)
- RPS14 (ribosomal protein S14)
- GBP1 (guanylate binding protein 1)
- PDLIM5 (PDZ and LIM domain 5)
- GLIPR1 (GLI pathogenesis related 1)
- ATXN2 (ataxin 2)
- PFN1 (profilin 1)
- BSG (basigin (Ok blood group))
- UBC (ubiquitin C)
- LGALS3BP (galectin 3 binding protein)
- RPS25 (ribosomal protein S25)
- RPL7A (ribosomal protein L7a)
- RPL12 (ribosomal protein L12)
- TMEM41B (transmembrane protein 41B)
- RPLP2 (ribosomal protein lateral stalk subunit P2)
- RPS11 (ribosomal protein S11)
- RPL31 (ribosomal protein L31)
- SGMS1 (sphingomyelin synthase 1)
- APLP2 (amyloid beta precursor like protein 2)
- RPL28 (ribosomal protein L28)
- IFITM3 (interferon induced transmembrane protein 3)
- TAPBP (TAP binding protein)
- RPL30 (ribosomal protein L30)
- EGR1 (early growth response 1)
- RPL18 (ribosomal protein L18)
- RPS29 (ribosomal protein S29)
- RPS20 (ribosomal protein S20)
- TKT (transketolase)
- PKM (pyruvate kinase M1/2)

Set: Vismodegib_SNU-423
Vismodegib perturbation in SNU-423 cell line (Tahoe Therapeutics)
